Thioredoxin-1 Fueling Synthesis Proliferation GSE107090 1
Mus musculus, Enrichr library RNAseq Automatic GEO Signatures Mouse

Study: GSE107090
Set type: genes differentially expressed between conditions of a GEO RNA-seq study

Up-regulated or higher (250):
Nr4a1, Sav1, Ppt1, Nacc2, Gm10401, Zfp708, Xylb, Wdr19, Rhebl1, Trav14d-3-dv8, Plxdc2, Gstm1, Spata1, Trav10, Rab28, Trav12d-2, Tesc, Trib3, Msantd1, Gm6505, Zfp932, Trav12n-2, GM42688, Klf6, Lmna,
Tomt, Sgms1, P4ha1, Polr1has, Zdhhc1, Xlr4b, Itpkc, Mafg, Plxdc1, Ramp2, Gm20683, Trav7-3, Fam114a1, Pafah2, Cst3, Mbtps2, Itga10, Rasgrp4, A3galt2, Trav14n-2, Macir, Gm4841, Tbc1d32, Mtrnr2l7, Fbxw4,
Ifi204, Ftl1, Mfsd11, Spx, Angptl6, Cars2, Pik3r3, Grm6, Slc39a4, Slc48a1, Klf11, Oas2, Abraxas1, GM43738, Nfil3, Ppp1r15a, Trav16n, Cog7, Exosc1, Sgf29, Spon1, Dnase2a, Ptpn14, Mettl18, Ttc8,
Mboat1, Mtmr11, Tlr3, Gapdhs, Tmco6, Gp1ba, Klhl26, Trav6d-7, Mocos, Akap1, Lrrc23, Trav6n-7, Gm5884, Ift172, Strip2, Gm8355, Cdkl4, Trav9-1, Slc1a4, Trav7-4, Nob1, B4galnt2, Prss30, Smarcal1, Wars2,
Ccnjl, Rora, Flvcr1, Xcr1, Plaur, Zfp677, Galnt11, Blvrb, Fam149b, Hspa1l, Pi4k2b, Tubb2a, Lbp, Xlr4a, Gal3st2c, Ppm1e, Kifbp, Cyp4f16, Aig1, Abhd14b, Zfp1003, Abcb6, Acsl1, Map10, Mgmt,
Thnsl1, Gm4707, Phlda3, Nudt8, Fubp3, Trav14d-1, Nudt16, Slc66a2, Gkap1, Iqsec2, Trav9n-3, Pam16l, Amy1, Trpm4, Zbtb8a, Trav13n-2, Rbbp9, Cep57l1, Trav3d-3, Pltp, Nicn1, Guca1b, Slc7a3, Trib1, Magi2,
Stk3, Pcdhb22, Alpk3, Dhtkd1, Slc17a9, Stx4a, Pim1, Trav14d-2, Ccdc60, Dmac2l, Slc15a2, Pcnx4, Lrp4, Adam9, Acvrl1, Cask, Brme1, Raver2, Ckap4, Aldh3b1, Hexim2, Pin4-ps, Trav8d-2, Aoc2, Trav16d-dv11,
Trav13d-2, Trav3n-3, Trav14n-1, Mgst3, Iqcc, Dglucy, Pgam2, Dzank1, Ralgds, Prrg1, Trav14n-3, Gm20458, Lmo4, Ippk, Kif3a, Lonrf1, Exoc6b, Gm19680, Alg14, Zfp248, Slc6a19, Ssbp2, Etfrf1, Adgra3, Trav6n-6,
Elac1, Laptm4b, Thnsl2, Gpr34, Ptov1, Pwwp2b, Strbp, Anxa11, Trnp1, Derl3, Jrk, Abcg2, Trav12n-3, Hsf2, Tmc4, Fut7, Gm11225, Uevld, Ribc1, Epb41l1, Trav9n-4, Stx16, Zfp72, Cep78, Pard6b,
Sirt4, Trav8n-2, Pck2, Rgs12, Zc4h2, Marcks, Neil1, Tmem91, Sh3d19, Tubb3, Fggy, Hspa1b, Ehbp1, Tsc22d1, Tedc2, Trav13n-1, Gsr, P3h4, Gm2606, Gclc, Trav9d-3, Arhgap29, Zik1, Fhip1b, Cd99l2

Down-regulated or lower (250):
Ppp1r9b, Gm9493, Cecr2, GM17661, Gm28438, Klrk1, Oxct1, Ankrd55, Ttyh2, Smg6, Zc3h12d, Strc, Map2k6, Smoc1, Gm10221, Septin6, Zeb2, Trim13, Lrrk1, Prf1, Ankrd61, Gm6741, Qrfp, Sirpa, Mttp,
Mrgpre, Ptpn13, Gm18752, Nckap1l, Sting1, Fcrl1, Txnrd1, Fsd2, Gm13237, Kbtbd11, Dlg5, Ttc7, Hba-a1, Gpat3, RP23-389K5.5, Gramd2b, Tmem131l, Selenbp1, Pcgf2, Farp1, Atp6v1g2, Tmem37, Itgb1, Gon4l, Thtpa,
Klra4, Rab37, Gm10762, Moap1, Baiap3, Gfm2, A830018L16Rik, Bcl3, Ripor3, Tbc1d1, F2r, Ly6c2, Hk1, Ankrd29, Rhbdl1, Cd160, Trav2, Dcxr, Endod1, Dsel, Wdr33, Cwc25, Zfp251, Trav5-1, Snap29,
Cpt1a, Eml4, Pigh, Sdcbp2, Phactr2, Cops7b, Asap2, Etfdh, Rps10-ps2, Gpr160, Rps6-ps3, Cd44, Ptprn, Slc35a2, Gm9403, Cab39l, Kcnk6, Gm12397, Klrc2, Scly, Megf11, Klra3, Cmya5, Fuom, Rnf43,
Pld4, Psen2, Nmnat2, Iba57, AIM1, Prkaca, Fcgrt, C1ra, Rpl18a-ps1, Itgal, S1pr2, Tert, H2-Q2, Lpar5, Galnt2, Arhgef3, Amd2, GM11518, Slc16a2, Rasl12, Ehd3, Usp17la, Fasl, Gm17084, Ccnk,
Mmp11, Scart1, Sp100, Nod1, Nlk, Elmo1, Glrx2, Tnfsf14, D16Ertd472e, Sh3kbp1, Adcy1, Msh4, H2ac18, Rfng, Szrd1, Vti1a, Slc18a2, H2-T24, Tyrobp, Gvin-ps4, Jam2, Pear1, Sidt1, Lgalsl, Efcab9,
Klrg1, Cd22, G0s2, Ccdc40, Gm7666, Arap3, Trav6-1, Etv5, Gcat, Gdf11, Trdmt1, Tg, Itih5, Rtn4rl1, Ctr9, Cradd, 4931414P19Rik, Rab3d, Trav3-1, Tjp2, Apobec2, Zfp971, Trav6-2, Gm8203, Samd10,
Eps8l1, Tbc1d22b, Trav7d-4, Cptp, Snrnp35, Card11, Ace, Prnp, Abcg3, Itgad, Tns1, 1700109H08Rik, Abca4, Ubash3a, Gm28036, S1pr5, Inppl1, Pald1, Pde4a, 1700001O22Rik, Runx2, Gem, Ifi208, Gm5403, Pogk,
Cxcr5, Cd101, Nipal3, Klra6, Coil, Pam16, Mon1b, Gm10052, 1700020L24Rik, Pex11g, Purg, Zfp683, Cx3cr1, Izumo1r, Rap2b, Gzmm, Art3, Dnaaf2, 1810049J17Rik, Spred2, Bank1, Jazf1, Rpl13-ps6, Dffa, Qtman,
Klra13-ps, Fkbp7, Il18rap, Cd38, Atcay, Snx33, Fcgr3, Gpx3, Samd3, Klre1, Akap12, Gm14325, GM26602, Gm13461, Igsf23, Gm45208, Golm1, Gm21985, Myh9, Ublcp1, Klhl18, Gas7, Kcnq5, Gng3, Nfkbie
